Organism: Homo sapiens
Source: Harmonizome dataset NIBR DRUG-seq U2OS MoA Box Gene Expression Profiles
Set type: drug perturbation
Association: gene-drug perturbation associations by differential expression of gene following drug perturbation
Measurement: gene expression by RNA-seq

Increased expression (5):
- PDIA4 (protein disulfide isomerase family A member 4)
- TIMM8B (translocase of inner mitochondrial membrane 8 homolog B)
- MYL6 (myosin light chain 6)
- APRT (adenine phosphoribosyltransferase)
- PRRX2 (paired related homeobox 2)

Decreased expression (2):
PURB SLC2A8

Gene list: BE-92-TW08_0.01uM
Dose=0.01uM, 4-[(1E)-{2-[3-chloro-5-(trifluoromethyl)pyridin-2-yl]-2-methylhydrazin-1-ylidene}methyl]-2-methyl-6-oxo-1,4,5,6-tetrahydropyridine-3-carbonitrile, ABCA1 Expression Inhibitors;Cholesterol Absorption Inhibitors;Niemann-Pick C1-like protein 1 (NPC1L1) Inhibitors;HMGCS2 Expression Enhancers targeting ABCA1, NPC1L1 (Novartis, 9620818)
Link: https://pubchem.ncbi.nlm.nih.gov/compound/9620818
